ZGPAT
Homo sapiens, CM4AI KOLF21J CRISPRi Gene Perturbation Atlas, Harmonizome

Up-regulated genes (197):
R3HDML, VMO1, MUC17, TMPRSS13, PTPN7, SHOX, WDR64, YARS1, TMPRSS12, SLC26A1, ARHGEF15, OR8G5, CYP24A1, RHCG, HLA-DQA1, FAM9B, ACER1, RPL35, ANKRD63, LOC124909439, ZNF446, SLC38A3, SLC23A3, SCAF4, IP6K3,
CLEC6A, C11orf87, SPATA31G1, P2RY6, TCN1, SIM2, SGPP2, GCSAM, FCN3, OXER1, C5AR2, TTC17, TRIM50, DUSP29, ADGRG5, DIPK2B, SLC52A1, GRAP2, PLGLB2, WDR62, CAMK1D, C10orf71, MZB1, LONRF3, CCDC190,
WDR54, DAND5, CTXND1, GPR25, SRSF7, H3C13, ITGB2, CRYBB2, LAG3, MYO1G, C11orf86, OR2A2, LMNTD1, LRRC63, SLC22A16, RPL18A, PCDHA4, FAM153A, OR5A1, TNFSF15, ADAM21, MDFIC2, KRT222, LAMA2, FAM151A,
CEP72, MPP4, GATAD2B, MAP1LC3C, IGIP, ANKRD33, NPAT, SPINT3, CLDND2, TBC1D25, NEMP1, MAEL, TOPBP1, GJB5, ZNF98, MAMLD1, SLC6A4, IYD, FRG2C, CCDC50, SOSTDC1, COLEC10, KLLN, KL, MED22,
AKR7L, ASCL3, AKR1B15, BEND2, ZNF726, AP1M1, MAGEA2B, C8orf90, PRDM16, GAGE10, ALG10B, PABPC1L2B, NLN, DMKN, MUC22, A3GALT2, ANXA1, JMY, AVP, FBLN7, DMBX1, PDE6C, NUP214, CLPS, OTOF,
PRB4, CES4A, FCRLB, SERPINB2, DHH, UBA7, PSMD4, PCDHGB2, CLIC3, CD38, PLEKHB1, PHF24, ZBTB42, EBF1, OVOL3, TTC22, MEOX1, TIPRL, FAM107A, CNTF, FUT3, C1orf87, H2BC1, BTG4, CPB1,
RUFY4, LCNL1, PRR15L, HHEX, WDR26, HIGD2A, WFDC11, ALOX15B, PTCRA, TACSTD2, C8orf89, CAPN9, TGIF1, CTTNBP2, EDN3, C11orf42, GH2, DTHD1, NQO1, ZC3H8, SMIM32, HPF1, EPCIP, CD28, GATA2,
OR52A5, TFCP2L1, PERM1, GSTT4, SIAH3, INTS6, ADGB, COL11A2, NPR3, SLC22A9, CT55, CCL25, CYP2C9, TAT, MS4A6E, SPON2, CLNK, TBC1D21, MFSD6L, PTPRC, GPR50, DMRTA2
